Transcriptome Analysis Lung Epithelial GSE83991 1
Mus musculus, Enrichr library RNAseq Automatic GEO Signatures Mouse

Study: GSE83991
Set type: genes differentially expressed between conditions of a GEO RNA-seq study

Up-regulated or higher (250):
Acsl1, Adgrg1, Adh7, ADSS, Agrn, Alas1, Aldh3a1, Ank, Anxa1, Anxa2, Anxa8, Aqp3, Aqp5, Arhgef16, Arhgef19, Arhgef28, Arrdc4, Atp13a3, Atp1a1, Atp1b1, Baiap2, Baiap2l1, Bcam, Bltp3b, Bpifa1,
C2cd3, Ca8, Cab39l, Cbr2, Ccdc3, Ccnd1, Ccnd2, Cd24a, Cd44, Cdc50b, Cdcp1, Cdh1, Celsr1, Celsr2, Cep170b, Cep85, Cgn, Chd3, Chd9, Clcn3, Cldn7, Clip4, Cluh, Col17a1, Col7a1,
Crlf1, Ctnnb1, Cux1, Cxadr, Cyp2f2, Dcxr, Ddr1, Dedd2, Dsg2, Dsp, Ece1, Ehf, Elf3, Elmo3, Emb, Epas1, Epb41l4b, Epcam, Epha2, Ephb2, Eps8l2, Erbb2, Erbb3, Esrp1, Evpl,
Exph5, Eya2, Ezr, F11r, F3, F5, Fads2b, Fam3c, Fat1, Fgf1, Fgfr2, Fhdc1, Fmo3, Foxa1, Foxp2, Fryl, Fuca2, Fxyd3, Gclc, Gclm, Gdpd2, Gdpd5, Glul, Golga4, Grhl2,
Gsta4, Gsto1, Gtf2i, Hbegf, Hk1, Hmga1, Hook1, Hspa4l, Hspb8, Id1, Ikzf2, Il13ra1, Ipmk, Irf6, Itga6, Itgb4, Itpr3, Kif16b, Kif21a, Klf3, Krt15, Krt18, Krt19, Krt5, Krt7,
Krt8, Lama5, Lamb3, Lamc2, Larp4b, Lgals3, Lgr6, Limk2, Lmnb1, Lmo7, Lmtk2, Lrba, Lrig1, Lsr, Macroh2a1, Mal, Mal2, Man1a2, Map7, Mapkapk3, Mecom, Met, Mgat3, Mgat4a, Mink1,
Mob1b, Mob3b, Mpzl2, Msi2, Mthfd1, Muc1, Muc16, Myh14, Mylip, Myo18a, Myo5c, Nacc1, Nceh1, Nectin1, Nedd4l, Net1, Ngfr, Nhsl3, Niban2, Nkx2-1, Notch1, Nt5e, Nxn, Olfml2a, Osr2,
Pak6, Papss1, Pard3, Patj, Pclo, Pdlim1, Perp, Pitpnm3, Pkp3, Pkp4, Plch2, Plekhg3, Plxnb1, Porcn, Ppm1l, Prdx6, Prkab1, Ptpn13, Ptprf, Ptpru, Ptprz1, Rab11fip1, Rac3, Rapgefl1, Rcc2,
Ripk4, Rps7-ps3, S100a11, Scgb3a2, Scnn1a, Sdc1, Septin9, Sesn3, Sfn, Sgk1, Sik1, Sipa1l3, Slc12a7, Slc15a2, Slc16a7, Slc22a23, Slc23a2, Slc25a5, Slc6a6, Smarca4, Spint1, Spint2, St14, Steap2, Sult1d1,
Tacstd2, Tanc2, Tiam1, Tjp2, Tmc4, Tmprss2, Tnfrsf21, Tppp, Traf4, Trappc10, Trim29, Trp63, Tsc22d1, Tspan15, Tubb4b, Uba52, Ucp2, Unc5a, Usp53, Vamp8, Vill, Wfdc2, Wls, Wnt4, Zfp608

Down-regulated or lower (250):
Cd81 Zeb1 Htra3 C1s1 Thbs3 Vim Tagln Timp2 Hip1 Hoxa5 Npr2 Msrb3 Syne1 Dmpk Smtn Lgals1 Scpep1 Cd63 Col18a1 Myh10 Sgce Tpm2 Adamts2 Arrb1 Chpf
Parp3 P3h3 Abca9 Mxra7 Ndn Akap12 Plxdc2 Anxa6 Cfb Nav1 Gpm6b Zeb2 Cyth3 Lamb2 Scn7a Antxr2 Ptch1 Fbln1 Loxl1 Heg1 Mmp2 Tpst1 Fgfr1 Adamts10 Stard9
Fblim1 Cd302 Ntn1 Klhl13 Cald1 Prex2 Serping1 Apoe Entpd2 Rbp1 Col16a1 Tgfb3 Colec12 C4b Lix1l Col4a1 Grk5 Rhoj Arsa Calu Bicc1 Sh3bp5 Serpinh1 Lama4 Slc43a3
Antxr1 Wnt5a Dcn Ism1 St6galnac6 Iigp1 Scarf2 Hmcn1 Rgl1 Mical1 Lpar1 Serpinf1 Sptbn1 Jcad Plpp3 Arhgap29 Tnxb Angptl2 Ckb Gulp1 Tnfsf13b Sparcl1 Fkbp7 Vsir Ghr
Sulf2 Fam114a1 Flna Cst3 Cavin3 Fmnl2 Cfh Sdc2 B2m Armh4 Clu Col14a1 Csf1 Gm2a Mgp Fth1 Medag Ncald Tspan4 Vcam1 Thbd Smoc2 Grb10 Tbx2 Atp1a2
Nt5dc2 Fhl1 Lamb1 Cd34 Pkd2 Ltbp1 Flt3l Abcc5 Sh3bgrl Htra1 Zcchc24 Dpysl2 Emilin1 Serpine2 C3 Tnfsf12 Mfap4 C1ra Gsn Eml1 Olfml3 Ltbp3 Pid1 Igsf10 Acta2
Fancc Itga9 Clec11a Ablim1 Gria3 Fgl2 Emp3 Eln Evc Fkbp9 Nbl1 Macf1 Kirrel1 Plac9 Sparc Crtap Cmtm3 Irf8 Nrp1 Ifnar2 Pi15 Man2a1 Igfbp7 Gpc3 Naaa
Lamc3 Rnase4 Tgfbr3 Dab2 Fzd2 Hspg2 Rap2a Col5a2 Plxnd1 Fbn1 Lgmn Slc1a3 Txndc16 Slc29a1 Fyn Chpt1 Mcam Cgnl1 Il11ra1 Fstl1 Cp Atf5 Ddr2 Dbn1 Efemp2
Plpp1 Epb41l2 Igfbp4 Eeig2 Fcgrt Arhgef25 Fn1 Gab2 Spock2 Eva1b Lbh Pros1 Rcn1 Col27a1 Arap1 Ppp1r18 Npnt Scara3 Ntn4 Olfml2b Col4a2 Ksr1 Kank2 Gas7 Bgn
Ecm1 Dennd4a Pakap Scara5 Cpq Cped1 Tmcc3 Fkbp10 Mxra8 Mylk Pmp22 Selenop Gyg1 Ltbp4 Icosl Plat Lrp1 Glipr2 Slco2b1 C1qtnf1 Cnn3 Adamts5 Maob Cdc42bpa Rbpms
